Gene set: BRD-K77320034
Species: Homo sapiens
Database: Harmonizome dataset LINCS L1000 CMAP Chemical Perturbation Consensus Signatures
Set type: small molecule perturbation
Association: gene-small molecule associations by differential expression of gene following small molecule perturbation
Measurement: gene expression by L1000 assay

Increased expression (253):
APOE, TRMT2B, CLSTN3, NCAPH, H2AC25, CITED1, TMEM255A, SCAF4, RETREG1, B3GALT5, SNTB2, NOD1, CERS4, TXNRD3, MICALL2, TGFA, FAM120C, ACO1, TULP3, RHPN1-AS1, SFRP1, TREM2, DSCR4, BBS4, ZNF771,
SLC2A11, KIR3DL1, DCSTAMP, SFI1, LOC283683, COQ7, PLEKHA1, LITAF, CS, MZT2A, DHRS2, NDUFB11, COL9A3, INPP5J, TMBIM6, SLC22A5, MGAT4A, CENPM, GALNT12, LAMA1, NDUFA9, CRHR1, TST, CCDC71, LGALS9,
RNF186, ARVCF, METTL17, TTC21B, ANGPTL4, CD83, MIA, DCTN2, IPO13, MSRA, CCNJ, TXN2, DAB2, OR7C2, TMEM51, ATP8B4, TMED3, SUOX, AQP7, CA8, EDN3, ATP1B2, SCIN, SDHA, LRP2,
ACSF2, HRK, STK39, CAMK1, SALL2, IKBKE, UQCR10, FMO1, SLC6A8, VWA5A, RNFT2, CRAT, FLRT1, SLC26A10P, FAR2, STARD3, SDHAP1, MAGT1, CATSPERB, CIB1, GLCE, KLRC3, ACP5, TK1, PIK3C2B,
GJA4, ADGRL3, SLC2A4, SOD1, SLC16A10, NPL, CYB561D2, SLC12A3, SEMA6C, SIGLEC1, MIS18A, NDUFB8, POU3F1, CGB3, ATP6V0E2, TRMU, KLHL22, ARSB, WDR25, ADORA3, RPL23AP32, ANKMY2, TXLNG, FGD6, HMX1,
CLN3, TRPM8, SULT1A2, BAIAP3, SLC13A1, USP9X, ADAMTS9, NINL, INHA, KRTAP2-4, CHRNA6, MAGEB2, UBE2L3, VPS33B, ETNK1, ATOH1, SLC61A1, GAL, USP11, PLEKHB1, MCHR1, ING4, M6PR, YIPF6, BTD,
KLRK1, DHTKD1, GLA, TTLL3, ASAH1, GPS1, REEP2, CD63, PSMD3, NKX2-5, BCO1, SMPD2, SLC25A1, SEMA6D, MCOLN3, ACADS, RASSF1, FPR3, CTSW, IPPK, COX8A, UCKL1, IFT52, RPS28, SF3B5,
IP6K2, PIK3IP1, RFX5, SMO, NDUFS3, CRYL1, RSPH14, CPEB1, SLF2, ADTRP, FANCC, DHX58, HELLS, DEF8, BRME1, PXMP2, HNRNPA1, BIN3, RPS6KA1, MUC3A, BCL7A, SUSD5, NRN1, A2M, CHIA,
NMB, MOGAT2, PDCD6, TEX10, TNMD, KCNE4, CPE, PITPNC1, MLF2, PCDHA10, PLD1, UNKL, MGP, CCL17, DCT, OAT, H2BC13, LHFPL2, SH3BGRL, RTEL1, GRIA2, ZFHX2, MATK, ACE, MDK,
DLST, TAAR5, TCN2, ABHD4, CD160, NME3, FBXL15, ACTL8, SLC22A6, SULT1B1, LYPLA2, SPIN2A, CHST8, FASLG, TGFBR3, TEX15, ALDH9A1, CAMP, ATAD5, LINC01587, ZNF510, ARMCX6, RAMP3, NOX4, SLC9A5,
KLRG1, SLC35G2, ORMDL2

Decreased expression (236):
ATG3 F9 APCS VTN SARS1 CFHR2 CFHR4 C5 MEST BAAT C4BPB APOBEC3A ASCC3 HPR SERPINC1 SERPINA10 ZBTB18 HTR2A FGL1 PON1 AKR1C4 ZPR1 KNG1 NRG1 HAO1
F2 SLC6A1 C8A C8B CCDC90B VGLL3 PID1 FOXA2 CDC42EP3 GADD45A SLC10A1 FAM30A F13B AGXT STK17B MBL2 MED20 CRP COL5A1 TCP11L1 TDO2 ADH5 C4BPA PRMT2IP SLC43A3
GAB2 ITIH1 PHACTR1 ADH1A CALB1 CYP2C9 NR1H2 APOA1 C9 BICRAL UGT2B4 TTR APOC3 PEA15 LRRC8D CYP2D7 CYP3A7 HOXC13 DUSP7 KHDRBS2 DOK4 CFHR5 UBE2J1 LECT2 TMPRSS4
SERBP1 OXSR1 ADAM19 IL4R EFCAB14 UGT2B15 SLC35A5 NR1I3 CTNNA3 CYP4F11 GABRA3 HSPB3 FUT1 C8G SLCO1B1 UBE3B AMIGO2 APBB1IP SOCS7 ANGPTL3 SMYD2 GPR183 LILRA1 FTH1 CES1
MARCKS SPANXD HSD17B6 RAP1GDS1 AVEN ALCAM TFAP2A AADAC AKAP11 HMGCL CPN2 NID1 MCFD2 WNT2B SEMA3C ENC1 AHSG DACT1 GPX2 NABP1 SMYD3 H2AZ2 BACE1 PLG CNPY3
UFM1 ALDH3A2 CPB2 RIOX2 NARS2 ARHGAP26 P2RX1 PTGER2 CHST15 SEH1L PTPN21 IL21 SERPINA7 AICDA THSD4 IL15 C6 KLKB1 CD1D KCNA5 AZI2 RAB27B TFR2 CDV3 HECW1
MID1IP1 AQP9 EREG TM4SF4 UGP2 PRAMEF12 UPB1 APOH CYP2E1 TCEAL4 IL36G TNNT1 CBS GUCY1B1 RARA TASL PKP4 INSL3 FBXW2 AOX1 DHPS PACS1 AFM PEX5L CR1
CHRM3 APOF CPN1 FPR1 SERPINA4 HNRNPH3 IRAK3 MAT1A FGF7 GSDME TLR7 F7 TES SLC38A2 ANGPTL8 VNN2 FGF21 NAMPT SMAD3 FRAT1 SLC22A1 FHOD3 RAB6A IBTK FETUB
PAFAH1B1 SPIN1 SEC14L1 DPYD SUCLA2 APOA2 ZNF185 ASGR1 DYNC1LI1 TNFSF4 ZBED2 SMPX SULT2A1 DEFB4A GABRR1 PMAIP1 MXD1 LRRC32 CACNA2D3 RTN2 ODF1 MYRF MKKS UBXN2B CDC42BPB
YARS1 NEDD4 SOS2 SET ADH7 KLK10 ANKRD27 ST6GAL1 ARG1 SLCO1B3 ASGR2
